# Roxadustat_CHP-212

Organism: Homo sapiens
Source: Harmonizome dataset Tahoe Therapeutics Tahoe 100M Perturbation Atlas
Set type: drug perturbation
Association: gene-drug perturbation associations by differential expression of gene following drug perturbation
Measurement: gene expression by RNA-seq

Roxadustat perturbation in CHP-212 cell line (Tahoe Therapeutics)

Increased expression (100):
NDRG1, FAM13A, HELZ, KDM3A, UBR5, FNDC3B, DSCAM, RBPJ, AKAP12, MEF2A, NAMPT, WAC, WDR45B, PCBP2, AHNAK, KMT2C, GBE1, DTNA, DST, MYH9, HSP90AB1, PGK1, ENO1, SMAD3, DDX1,
WSB1, NFAT5, KMT2E, ERRFI1, OGA, EXT1, MARCHF6, MSI2, SLC2A3, SOX9, TRIB2, TBL1XR1, UBA6, PKM, RNF145, AKT3, COPA, SPAG9, PDE4D, ELL2, SEPTIN9, CADM1, HNRNPA2B1, ERO1A, ZMIZ1,
SSBP3, SPTBN1, PTK2, ACSL3, RYBP, RLF, MED13, LDHA, ANKRD11, DDIT4, ZNF292, CNOT1, SETD5, PHIP, TRIO, MED13L, AFDN, RTN4, RBM39, HOOK2, FLNB, APP, CCNL1, MBNL1, CDH10,
ASPH, CTNNA1, SERPINE1, TENT2, PTMA, PRKAR1A, TFG, PCBP3, LUC7L3, SLC25A36, TSC22D2, RCOR1, BNIP3, MAP3K1, RIOK3, SSBP2, NPM1, SUCO, BIRC6, HNRNPK, BHLHE40, PICALM, PDGFRB, NUP58, TLK2

Decreased expression (100):
IGF2 GAPDH SYT1 NRG1 LSAMP BPTF RPLP1 LGR5 TMTC2 MBD5 BCAS3 IFI16 TCF7L2 PLAT KLHL13 RPL23 LRFN5 NCAM2 CHD9 CADM2 MEIS2 UNC5C RPL38 NALF1 PARP14
GREM2 ZNF804A DCAF7 EIF1 PCDH9 GPC5 TPST1 SOS1 N4BP2L2 FMN1 DLC1 DPH6 PRRC2C RBMS3 LINGO2 ZBTB20 DNAH14 SOX4 PCNX4 MAP1B TENM4 PTPRK HAND2 ATRX CACNB2
GULP1 RC3H1 TBX2 STXBP4 CEP95 PHOX2B ARID5B SCN9A PLPP1 KLF6 CDK12 CALD1 COL1A1 MBNL2 GLCCI1 RUNX1T1 COL4A5 PDZRN3 TLE4 VIM SMARCE1 AP3B1 TAF1D GATA3 RPL19
ANKS1B H3-3B COL3A1 TRIM56 PLEKHA5 FTL MAPK10 STAT1 RPL34 KCNQ5 UBE2D2 BMERB1 RPS6 RPL37 NRP1 MX2 STC1 PBX1 CAMKMT PIBF1 FBXL20 CPED1 PTRH2 KIF21A FOXN3
